Organism: Homo sapiens
Source: Harmonizome dataset LINCS L1000 CMAP Signatures of Differentially Expressed Genes for Small Molecules
Set type: small molecule perturbation
Association: gene-small molecule associations by differential expression of gene following small molecule perturbation
Measurement: gene expression by L1000 assay

Increased expression (51):
1060P11.3, ACKR3, ACP6, ADAM12, ADAMTS5, ALDH3B2, AREG, ATF3, BAX, BCL2A1, BEX4, CBLB, CCL22, CCNG1, CD40, CD74, CDKN1A, CHI3L1, CXCL8, DDB2, DUSP2, DUSP4, FADS1, FGL1, FST,
G0S2, GATA3, IFI27, ISG15, LIMA1, LY75, MAFF, NEAT1, PDLIM4, PSD3, SCG5, SCYL3, SESN1, SLC2A3, SMAD1, SULF1, TCEAL9, TFAP2B, THBS1, THBS2, TIMP3, TNC, TNFRSF21, TOX3, ZFP36L2,
ZMAT3

Decreased expression (30):
- ALDH5A1 (aldehyde dehydrogenase 5 family member A1)
- AUTS2 (activator of transcription and developmental regulator AUTS2)
- C1QA (complement C1q A chain)
- C1QB (complement C1q B chain)
- CD24 (CD24 molecule)
- CDKN1C (cyclin dependent kinase inhibitor 1C)
- COL4A2 (collagen type IV alpha 2 chain)
- CSGALNACT1 (chondroitin sulfate N-acetylgalactosaminyltransferase 1)
- DDX3Y (DEAD-box helicase 3 Y-linked)
- E2F2 (E2F transcription factor 2)
- EZR (ezrin)
- GPM6A (glycoprotein M6A)
- HBB (hemoglobin subunit beta)
- IGFBP7 (insulin like growth factor binding protein 7)
- IGHM (immunoglobulin heavy constant mu)
- LEF1 (lymphoid enhancer binding factor 1)
- LOC100505650
- MAN1C1 (mannosidase alpha class 1C member 1)
- MYH11 (myosin heavy chain 11)
- PODXL (podocalyxin like)
- PUF60 (poly(U) binding splicing factor 60)
- RAD21 (RAD21 cohesin complex component)
- RASSF2 (Ras association domain family member 2)
- RUNX3 (RUNX family transcription factor 3)
- SFTPC (surfactant protein C)
- SPOCK2 (SPARC (osteonectin), cwcv and kazal like domains proteoglycan 2)
- SPTBN1 (spectrin beta, non-erythrocytic 1)
- TGFBR2 (transforming growth factor beta receptor 2)
- TGFBR3 (transforming growth factor beta receptor 3)
- WT1 (WT1 transcription factor)

Gene set: BRD-K00615600_Unable to generate chemical name O-4537-1_A375_24.0_h_10.0_um
